# CRCGN015_HEPG2_48H:L24

Organism: Homo sapiens
Source: Harmonizome dataset Carcinogenome Chemical Perturbation Carcinogenicity Signatures
Set type: small molecule perturbation
Association: gene-small molecule perturbation associations by differential expression of gene following small molecule perturbation
Measurement: gene expression by L1000 assay

carbon-tetrachloride 10.92 um perturbation at 48 h in HEPG2 (Carcinogenome)

Increased expression (79):
- LRPAP1 (LDL receptor related protein associated protein 1)
- PRKCQ (protein kinase C theta)
- CHN1 (chimerin 1)
- HYOU1 (hypoxia up-regulated 1)
- FOS (Fos proto-oncogene, AP-1 transcription factor subunit)
- LGMN (legumain)
- P4HA2 (prolyl 4-hydroxylase subunit alpha 2)
- PLSCR3 (phospholipid scramblase 3)
- MYBPC2 (myosin binding protein C2)
- IPO13 (importin 13)
- MYH2 (myosin heavy chain 2)
- SLC75A1 (solute carrier family 75 member 1)
- FAM193A (family with sequence similarity 193 member A)
- SYK (spleen associated tyrosine kinase)
- ATP2A1 (ATPase sarcoplasmic/endoplasmic reticulum Ca2+ transporting 1)
- TRDN (triadin)
- TNNI2 (troponin I2, fast skeletal type)
- HOOK2 (hook microtubule tethering protein 2)
- MYH1 (myosin heavy chain 1)
- GPR6 (G protein-coupled receptor 6)
- SIRT3 (sirtuin 3)
- TNIP2 (TNFAIP3 interacting protein 2)
- GPR20 (G protein-coupled receptor 20)
- COPS7A (COP9 signalosome subunit 7A)
- DLX6 (distal-less homeobox 6)
- CRYM (crystallin mu)
- CYB561 (cytochrome b561)
- NOP14 (NOP14 nucleolar protein)
- ARPP21 (cAMP regulated phosphoprotein 21)
- ZNF154 (zinc finger protein 154)
- FOXF1 (forkhead box F1)
- DDN (dendrin)
- CCNA1 (cyclin A1)
- TNNT3 (troponin T3, fast skeletal type)
- STX18 (syntaxin 18)
- PYGM (glycogen phosphorylase, muscle associated)
- ATP5ME (ATP synthase membrane subunit e)
- NMRK2 (nicotinamide riboside kinase 2)
- ACTN3 (actinin alpha 3)
- EPHA4 (EPH receptor A4)
- MYH6 (myosin heavy chain 6)
- NDEL1 (nudE neurodevelopment protein 1 like 1)
- GP1BA (glycoprotein Ib platelet subunit alpha)
- MYF6 (myogenic factor 6)
- ID1 (inhibitor of DNA binding 1)
- MYL1 (myosin light chain 1)
- CAMKV (CaM kinase like vesicle associated)
- NAGPA (N-acetylglucosamine-1-phosphodiester alpha-N-acetylglucosaminidase)
- HBZ (hemoglobin subunit zeta)
- IL7R (interleukin 7 receptor)
- NRGN (neurogranin)
- LRAT (lecithin retinol acyltransferase)
- CALY (calcyon neuron specific vesicular protein)
- MYL2 (myosin light chain 2)
- CSRP3 (cysteine and glycine rich protein 3)
- SCN4A (sodium voltage-gated channel alpha subunit 4)
- NIPSNAP3B (nipsnap homolog 3B)
- KRT36 (keratin 36)
- CYP46A1 (cytochrome P450 family 46 subfamily A member 1)
- MYL3 (myosin light chain 3)
- PRKRA (protein activator of interferon induced protein kinase EIF2AK2)
- AKAP3 (A-kinase anchoring protein 3)
- GABRD (gamma-aminobutyric acid type A receptor subunit delta)
- DRD1 (dopamine receptor D1)
- PIGG (phosphatidylinositol glycan anchor biosynthesis class G (EMM blood group))
- QPCTL (glutaminyl-peptide cyclotransferase like)
- RNF4 (ring finger protein 4)
- MYH7 (myosin heavy chain 7)
- TBPL1 (TATA-box binding protein like 1)
- PLPP6 (phospholipid phosphatase 6)
- NRTN (neurturin)
- HSPB3 (heat shock protein family B (small) member 3)
- HRC (histidine rich calcium binding protein)
- ENO3 (enolase 3)
- ATP1B4 (ATPase Na+/K+ transporting family member beta 4)
- HLA-DMA (major histocompatibility complex, class II, DM alpha)
- TPM3 (tropomyosin 3)
- NPY (neuropeptide Y)
- ADRA2C (adrenoceptor alpha 2C)

Decreased expression (22):
- HACD3 (3-hydroxyacyl-CoA dehydratase 3)
- S100P (S100 calcium binding protein P)
- ALDH1A1 (aldehyde dehydrogenase 1 family member A1)
- RPS4Y1 (ribosomal protein S4 Y-linked 1)
- NLRP4 (NLR family pyrin domain containing 4)
- TARBP1 (tRNA guanosine 2 -O-methyltransferase TARBP1)
- ZBTB35 (zinc finger and BTB domain containing 35)
- BNIP3L (BCL2 interacting protein 3 like)
- TSPAN4 (tetraspanin 4)
- SAMHD1 (SAM and HD domain containing deoxynucleoside triphosphate triphosphohydrolase 1)
- FLNB (filamin B)
- AATF (apoptosis antagonizing transcription factor)
- AOX1 (aldehyde oxidase 1)
- GPM6A (glycoprotein M6A)
- UBE2C (ubiquitin conjugating enzyme E2 C)
- ABCA8 (ATP binding cassette subfamily A member 8)
- MORC4 (MORC family CW-type zinc finger 4)
- PGAM4 (phosphoglycerate mutase family member 4)
- UBE2A (ubiquitin conjugating enzyme E2 A)
- CYP4F12 (cytochrome P450 family 4 subfamily F member 12)
- GGNBP2 (gametogenetin binding protein 2)
- DLGAP3 (DLG associated protein 3)
